Organism: Homo sapiens
Source: Enrichr library LINCS L1000 Chem Pert
Set type: genes differentially expressed after treatment with a drug or compound
Resource: https://clue.io/

Up-regulated or higher (102):
TEF TOR1A QPCTL GRIA3 DRD1 CASKIN2 COL11A1 ITGB5 KRT5 PDE4DIP CD28 IL13RA1 BHMT2 ACOX1 NPAS2 CETN3 PTGDR TAF1D IKBKB IDH3A GINS2 GNAT1 TMEM230 P4HA2 CCL4
COPS7B MLF1 TSSK2 ARHGEF18 PPID ATP6V0E1 B9D2 ZKSCAN5 CDK2AP1 OLFML2B MRPL24 DPT ZNF821 CAPN6 KDM4A COTL1 CDC45 FEN1 GRIP2 JUN KRT10 CDC14B NFIB P2RY2 XIST
TRIM13 PPFIBP2 COPS8 ATXN2L APOOL SPP1 PLAAT1 DNASE1L2 NEU2 P2RX5 RASA1 HLA-DRA CBLB NPAS1 ADCK2 CLOCK APAF1 WFDC8 CRTAP HNRNPA3 CHCHD7 WWC2 BLNK COCH CDC14A
CYP51A1 ARIH1 NOX1 NOX4 LILRA2 ANK2 APOE ACO2 DMAC2 ADSL APMAP SQOR DYRK2 P2RY14 TCF12 KRTAP1-1 DICER1 CXCR5 DOK4 DNAJC6 ERBIN AAGAB MAGI1 RBM12B IL22RA1
YWHAH-AS1 ATF4

Down-regulated or lower (142):
ABCC6, ABCC8, ACAP1, ACHE, ADAM28, ADH5, AGK, AKR1C1, ALX3, ANGPTL2, APEH, APOE, AQP1, ARHGAP25, ARHGEF15, ARID5B, ARPC2, ASIC2, ATG12, ATP2C1, ATXN7L1, AVPR2, BAD, BAHCC1, BAZ2A,
BBIP1, BCR, BLZF1, BMS1, BZW1, C2, CA4, CAMK2B, CAPN1, CASP3, CCL13, CCR9, CENPC, CEP76, CHI3L1, CHMP1B, CMPK1, CNDP2, COL6A1, COLGALT2, CPM, CPNE3, CTF1, CTRL, CYLD,
DAXX, DIP2C, DOK5, DPF2, EED, EIF4E2, EML3, ERC2, ESR1, EXOG, FBP2, FKBP1A, FKBP4, FNBP1, FOXG1, FOXM1, G3BP1, GNPDA1, GPR31, GYS1, H2BC8, HDAC6, HFE, HIPK3, HLA-DRA,
HMG20B, HNRNPH2, IFNA2, IL16, IQGAP1, ITGA2B, JPT2, KLHL21, LRP3, MNAT1, MROH9, NOP16, NOS3, NOSIP, NPEPL1, NRAS, NRG1, PLP1, PLS3, PLSCR2, PLSCR4, PLXDC1, PLXNA1, PODXL, POLR1HASP,
POLR3F, PPIL2, PPP1R14B, PSMD10, RAB11FIP2, RECK, REEP4, RFPL2, RGS10, RPA1, RPL18, RREB1, RRP1B, SIKE1, SLC22A1, SLC29A1, SLC38A6, SLC38A7, SLC3A2, SMNDC1, SOD2, SOX11, SPINK2, SRC, SSTR3,
STAT5B, TCF3, USP14, VAV3, YJU2, ZNF586, ZNF839, ZNF84, ZNF93, ZNHIT1, ZNHIT2, ZNRF4, ZP2, ZPBP, ZRSR2, ZSCAN12, ZYX

Set: CPC006 LOVO 6H-16-hydroxytriptolide-0.08
